Gene set: CPC006 PC3 6H-wortmannin-10.0
Species: Homo sapiens
Database: Enrichr library LINCS L1000 Chem Pert
Set type: genes differentially expressed after treatment with a drug or compound
Resource: https://clue.io/

Up-regulated or higher (148):
CAPN10, NVL, ARHGEF15, CARMIL1, NPHP4, UBE2C, ASMTL, ATXN2L, VWA7, ENTREP3, COL16A1, WSB1, APOBR, DUSP22, AOC3, PPM1G, IL22RA1, CRY2, CFI, CTSG, CEBPD, ADM, FOXRED2, NOS3, HSD17B11,
PGRMC1, COL4A3, CCL17, PPARG, TP53, CCL25, ALG12, GTF2H2B, LMO4, CRTC3, MLEC, CLEC4A, PRAF2, ASCL3, CACNG5, EID1, ATF4, TRIM13, GNAI3, ITGB1BP1, AKAP13, NFATC3, CTBP1, ADAM11, IL16,
SNX6, IFNW1, ARHGEF3, ATF1, ADRA1A, IKZF1, AAK1, DICER1, CCND1, DPM2, HIC2, APOE, CPD, CASC3, RUSF1, MAP2K5, ATP1A1, CTSK, LINC00472, ACTG1, CETN1, ARRB2, CA4, PTK2B, EHD3,
SORBS3, ARHGEF12, ITGAV, DNAH3, INTS3, RTCB, COL10A1, WASHC3, ALDH1L1, CACNG4, HDGFL3, SUB1, DNAI2, INTS1, GPR107, DERA, CEP76, PUF60, MCM3, DHRS12, CCDC6, CHRNG, CEP72, AK2, PKP3,
EPS8L1, FUBP1, DBP, RAP1GAP, CXCL5, FOSL2, FAM53C, CCDC25, VAV3, GRIK1, JPT2, PROS1, STUM, LIMCH1, ACSF2, ARID5B, CCR9, ATOH1, AP2S1, CLN8, PSMD9, FBLN1, COL1A1, C1QB, CTBP2,
COPZ2, CAPN9, TBXA2R, BAZ2A, AIRIM, C1QA, NPAS1, ATP5F1D, HNRNPH3, DTX2, DGAT1, ESD, CFH, CCDC106, GTF2H3, ARID1A, EMC7, GCLC, CRAT, COMMD4, H2BC8, ADH5, CDC14A

Down-regulated or lower (121):
ABHD2, AGGF1, AGK, ALX4, ANKHD1, ANKLE2, ANXA2, ANXA5, AP1S2, ARF1, ARTN, ASB1, ASS1, ATOSB, AUH, AURKA, B4GALT4, B4GALT7, BLTP2, BMP1, BTBD7, BTN3A1, C2CD2, CADM3, CBR3,
CCNF, CD59, CD84, CD86, CDC123, CDC14A, CDC16, CDH18, CDK10, CDK2, CDKL5, CETP, CNIH1, CNTRL, COBLL1, COL5A1, COPB2, COPS7B, COX7C, CRK, CRYZL1, CSRP2, CYLC1, CYP2A7, DAXX,
DDX6, DEGS1, DHRS2, DNPH1, DPP6, DPY19L2P2, DRC4, EED, EGFR, EIF4G1, EMP1, EPB41L1, EPO, ERCC5, ERG, ESS2, FIRRM, FKBP4, FLNB, GABRE, GABRQ, GCNT3, GFI1B, GFPT1, GMPR2,
GNAL, GNAS, GPR25, GRIA3, GRK3, H2AC8, HAUS7, HK3, HLA-DMA, HROB, IGFBP2, ITGA8, JMJD7, KDELR2, KIF17, KNOP1, LINC01565, LSR, MPP3, MRPL19, NCK2, NPRL2, NRAS, OXCT1, PAICS,
PDIA6, PLPP1, PRKACA, PRKCI, PRUNE1, PSME2, PTGER4, PTPRK, RIGI, RPL39L, RPN1, RXYLT1, SESN1, SHTN1, SIRAL2, STAT5B, TDRD3, TNIP1, TRIM2, TRMT13, TXNL4B
